Gene set: 6hr nicotinic acid
Species: Rattus norvegicus
Database: Enrichr library TG GATES 2020
Set type: genes differentially expressed in rat or human cells and tissues after a compound
Resource: https://toxico.nibiohn.go.jp/english/

Genes (189):
Abtb3, Acly, Acvr1, Adamts7, Adipor2, Adora2b, Ak4, ALDR5, Alox15, Dao, Por, Arhgef19, Arhgef3, Arpc4, Asap2, Asl, Atp8b1, Atxn1l, B4galnt1, Baiap2l1, Bcl2l11, Bcl6b, C11h21orf91, Cadm1, Ccdc66,
Ccnd1, Cdkn1a, Cgn, Chd7, Cldn25, Clic4, Crebrf, Crem, Crybg2, Ctdspl, Cxcl14, Dyrk2, Edem1, Eepd1, Egr1, Eif4ebp3, Ephx2, Esrrg, Extl1, Fam110a, Fasn, Fkbp5, Fmo3, Foxo3, Foxp1,
Glt1d1, Got1, Gpam, Gpr146, Gramd4, Gskip, Gucy1b2, H6pd, Hamp, Herc1, Herc3, Hes6, Hivep1, Id2, Ier3, Il1b, Il6r, Inhba, Inhbe, Insig1, Insig2, Irf2bp2, Irs2, Itga7, Itsn2,
Kank2, Kiaa0232, Klf13, Klf15, Klf6, Klf9, Lima1, LOC100909928, LOC102555400, LOC501038, Lpin1, Lpl, Lrrfip1, Ltbp4, Lyst, Mab21l3, Mapk9, Mgll, Mia3, Mt2, Mterf2, Myc, N4bp2l1, Nampt, Net1,
Neu2, Nfe2l2, Nfkbid, Nr1h4, Nudt4, Onecut2, Optn, Otub2, Palmd, Paqr7, Parp14, Pcp4l1, Pfkfb1, Phlda3, Pilra, Pkdcc, Pla2g12a, Plin2, Polg2, Ppp1r14a, Ppp1r15a, Ppp1r26, Ppp2r2b, Pptc7, Prelid2,
Prkab1, Procr, Proser2, Prtg, Pter, Ptger3, Ptprf, Rasgef1b, Rbm47, Rbpj, Rell1, Retreg1, Rhobtb1, Rora, Rtp4, Scly, Sdc4, Sds, Sesn2, Setd5, Sh2d4a, Sh3bp5, Shb, Slc13a4, Slc25a15,
Slc25a25, Slc25a32, Slc25a45, Slc2a1, Slc34a2, Slc38a2, Spata13, Spice1, Spring1, Stard13, Stard4, Steap3, Stx2, Tbc1d31, Tbl1xr1, Tfrc, Thoc5, Tkfc, Tle1, Tlk1, Tmem9, Tnfaip2, Tnfaip8l1, Trib1, Trim2,
Trim36, Trim47, Tsc22d1, Tsc22d3, Tuba4a, Tubb2a, Tubb4b, Ufl1, Vgll4, Wasl, Xiap, Zcchc24, Zfpm1, Zswim1
